Gene set: CTBP2
Species: Homo sapiens
Database: Harmonizome dataset CM4AI KOLF21J CRISPRi Gene Perturbation Atlas
Description: C-terminal binding protein 2. This gene produces alternative transcripts encoding two distinct proteins. One protein is a transcriptional repressor, while the other isoform is a major component of specialized synapses known as synaptic ribbons. Both proteins contain a NAD+ binding domain similar to NAD+-dependent 2-hydroxyacid dehydrogenases. A portion of the 3' untranslated region was used to map this gene to chromosome 21q21.3; however, it was noted that similar loci elsewhere in the genome are likely. Blast analysis shows that this gene is present on chromosome 10. Several transcript variants encoding two different isoforms have been found for this gene. [provided by RefSeq, Feb 2014] (NCBI Entrez Gene Database, 1488)
Set type: gene perturbation
Association: gene-gene perturbation associations by differential expression of gene A following perturbation of gene B
Measurement: gene expression by RNA-seq

Increased expression (234):
GJA9 ROBO4 IZUMO3 SERPINA10 SCGB3A1 HORMAD1 PGBDF OR2AG1 FFAR4 MUC5B OR2J3 ARHGAP36 SLC26A4 SCGN ENPP6 CD6 CD5 CD93 MYO7B SPOCK2 LRRD1 DNAJC5B CARD18 UCN CHRND
SIGLEC9 ASB10 RSPO1 RGPD4 KIAA2012 FABP12 PNOC BRICD5 FAM216B TAS2R13 TAS2R10 BMP3 TMC3 HMX1 LRRC10B OR1L6 TLX2 ZNF880 ASPA GIMAP5 GIMAP4 RFPL2 DEFB106B FAM221B RGL4
F7 OR13C3 ETV2 NCBP2L FAM240A CLDN14 MYH6 MYH1 RHCG OR2T8 PKD2L1 SLC2A5 TNFSF8 ASB4 RDH8 MYPN GPX5 C3AR1 DUT-AS1 ADAMTSL4-AS2 SMIM45 CTXND1 SMIM35 GPR15LG ACP7
CFAP107 SPDYE9 MAB21L4 CFAP65 ZNF705A SYT15 CCDC42 TPTE IL5 CD79A ERVFRD-1 CLDN9 GDA CCIN PCDHA1 ZNF436 SPMIP10 ISM2 TBX3 MYOC ZNF683 LGSN LRRC72 FGFBP2 STARD6
SAMD11 IL1R1 PGA5 CDKN2C CCR8 SLC12A3 P2RY6 OR2B11 PLEKHS1 EHF SERPINB11 CYSLTR1 GLOD5 SLC6A17 SLC6A13 ISL1 CDK20 PCDH19 HRCT1 EFCAB3 CLDN34 ZNF541 PHOSPHO1 PMP2 ENDOU
EBF2 CCL27 DNAJB13 IGFBP1 HLA-DMB CT55 RGSL1 KLK11 SAMD5 CASQ2 MEPE WNT2 EOMES TTC22 SLC36A2 GOLGA8K GOLGA8R PDK4 EIF4E1B OR8J1 SERPINB3 ERVV-2 CTXN3 IL9R AMN
GDPD3 DMRT1 PRSS33 PGR CD27 LGALS12 INSL3 GAL3ST2 FZD1 SHOX IL37 PTPN7 SLC34A2 ST18 CD226 ZBBX TGM7 C5orf46 ANGPTL6 ASCL3 NLRP6 MMP12 CHRDL2 AMPD1 PITX3
SPACA5 FUT7 FSTL3 MAS1 MLC1 SLITRK2 C2orf78 COL22A1 ERAP2 KIAA1755 SLC10A6 LOC102724877 SMU1 PRDM16 MSC SMARCC2 ZFP92 ZNF35 GTF2H1 NNT SPATA2L DDX47 NXN UTS2B PBK
TMEM40 PIGBOS1 CFAP221 INPP5A MRAP TRO SCAF11 LARS1 ASNS IRF2 ZCCHC14 MTTP GBA3 PRELP CNTF SAP30 DHX30 FAM229B C4orf33 CLCNKB ELFN1 TAS2R31 SLC17A7 PRRT4 TRIM47
AAMP ZNF853 TXK FRMPD4 SPG21 NFATC2 PTBP2 CECR2 GADD45GIP1

Decreased expression (100):
- PCDHA6 (protocadherin alpha 6)
- FBLN5 (fibulin 5)
- NLRP1 (NLR family pyrin domain containing 1)
- IER5L (immediate early response 5 like)
- DAND5 (DAN domain BMP antagonist family member 5)
- REP15 (RAB15 effector protein)
- ELF4 (E74 like ETS transcription factor 4)
- A1CF (APOBEC1 complementation factor)
- GREM1 (gremlin 1, DAN family BMP antagonist)
- BLNK (B cell linker)
- TRAF3IP3 (TRAF3 interacting protein 3)
- GGN (gametogenetin)
- NTRK1 (neurotrophic receptor tyrosine kinase 1)
- OVOL1 (ovo like transcriptional repressor 1)
- NKD1 (NKD inhibitor of Wnt signaling pathway 1)
- B3GNT8 (UDP-GlcNAc:betaGal beta-1,3-N-acetylglucosaminyltransferase 8)
- TNFSF4 (TNF superfamily member 4)
- DNAH3 (dynein axonemal heavy chain 3)
- TIGD3 (tigger transposable element derived 3)
- SLC26A3 (solute carrier family 26 member 3)
- SLC25A41 (solute carrier family 25 member 41)
- CCDC9B (coiled-coil domain containing 9B)
- PIK3C2G (phosphatidylinositol-4-phosphate 3-kinase catalytic subunit type 2 gamma)
- RNF227 (ring finger protein 227)
- PCDHB4 (protocadherin beta 4)
- ITGA11 (integrin subunit alpha 11)
- RIBC2 (RIB43A domain with coiled-coils 2)
- CATSPERZ (catsper channel auxiliary subunit zeta)
- LAMB4 (laminin subunit beta 4)
- GPR34 (G protein-coupled receptor 34)
- LMO1 (LIM domain only 1)
- SMIM47 (small integral membrane protein 47)
- MYH3 (myosin heavy chain 3)
- HTRA3 (HtrA serine peptidase 3)
- EGFL8 (EGF like domain multiple 8)
- PHKA2 (phosphorylase kinase regulatory subunit alpha 2)
- BEST1 (bestrophin 1)
- PSD4 (pleckstrin and Sec7 domain containing 4)
- RPP25L (ribonuclease P/MRP subunit p25 like)
- GOLGA5 (golgin A5)
- BEND5 (BEN domain containing 5)
- AMY2B (amylase alpha 2B)
- H2AX (H2A.X variant histone)
- CCNK (cyclin K)
- ENOX2 (ecto-NOX disulfide-thiol exchanger 2)
- PHIP (PHIP subunit of CUL4-Ring ligase complex)
- TCL1A (TCL1 family AKT coactivator A)
- FAM149B1 (family with sequence similarity 149 member B1)
- EID2B (EP300 interacting inhibitor of differentiation 2B)
- LRRTM2 (leucine rich repeat transmembrane neuronal 2)
- PROX1 (prospero homeobox 1)
- REEP1 (receptor accessory protein 1)
- BORCS8 (BLOC-1 related complex subunit 8)
- UQCRFS1 (ubiquinol-cytochrome c reductase, Rieske iron-sulfur polypeptide 1)
- CHST8 (carbohydrate sulfotransferase 8)
- SPMIP8 (sperm microtubule inner protein 8)
- RUVBL2 (RuvB like AAA ATPase 2)
- LAT (linker for activation of T cells)
- N4BP2L1 (NEDD4 binding protein 2 like 1)
- ZSWIM3 (zinc finger SWIM-type containing 3)
- GPRASP2 (G protein-coupled receptor associated sorting protein 2)
- ELAPOR1 (endosome-lysosome associated apoptosis and autophagy regulator 1)
- ATM (ATM serine/threonine kinase)
- RBBP6 (RB binding protein 6, ubiquitin ligase)
- EOLA1 (endothelium and lymphocyte associated ASCH domain 1)
- CD24 (CD24 molecule)
- PPP1R36 (protein phosphatase 1 regulatory subunit 36)
- KCNG2 (potassium voltage-gated channel modifier subfamily G member 2)
- PLAC8 (placenta associated 8)
- GAS7 (growth arrest specific 7)
- TSPAN33 (tetraspanin 33)
- KDF1 (keratinocyte differentiation factor 1)
- IFT88 (intraflagellar transport 88)
- SLC2A7 (solute carrier family 2 member 7)
- DUSP13B (dual specificity phosphatase 13B)
- H4C2 (H4 clustered histone 2)
- FGF16 (fibroblast growth factor 16)
- TNFRSF19 (TNF receptor superfamily member 19)
- SLC15A5 (solute carrier family 15 member 5)
- PDRG1 (p53 and DNA damage regulated 1)
- SEMA6C (semaphorin 6C)
- SLC71A2 (solute carrier family 71 member 2)
- ITSN2 (intersectin 2)
- RAPSN (receptor associated protein of the synapse)
- MOSPD1 (motile sperm domain containing 1)
- EPOR (erythropoietin receptor)
- RASSF1 (Ras association domain family member 1)
- CHRAC1 (chromatin accessibility complex subunit 1)
- NCBP3 (nuclear cap binding subunit 3)
- GRAMD4 (GRAM domain containing 4)
- KATNBL1 (katanin regulatory subunit B1 like 1)
- HNRNPA2B1 (heterogeneous nuclear ribonucleoprotein A2/B1)
- XKR5 (XK related 5)
- LRRN2 (leucine rich repeat neuronal 2)
- CAMK1D (calcium/calmodulin dependent protein kinase ID)
- CLCN2 (chloride voltage-gated channel 2)
- TRIM8 (tripartite motif containing 8)
- PAXBP1 (PAX3 and PAX7 binding protein 1)
- POMT1 (protein O-mannosyltransferase 1)
- P4HTM (prolyl 4-hydroxylase, transmembrane)
